Organism: Homo sapiens
Source: Harmonizome dataset Tahoe Therapeutics Tahoe 100M Perturbation Atlas
Set type: drug perturbation
Association: gene-drug perturbation associations by differential expression of gene following drug perturbation
Measurement: gene expression by RNA-seq

Increased expression (100):
- RPS3 (ribosomal protein S3)
- EEF1A1 (eukaryotic translation elongation factor 1 alpha 1)
- RPL37A (ribosomal protein L37a)
- EEF2 (eukaryotic translation elongation factor 2)
- TMSB10 (thymosin beta 10)
- RPL23 (ribosomal protein L23)
- AKAP12 (A-kinase anchoring protein 12)
- PTMA (prothymosin alpha)
- RPL26 (ribosomal protein L26)
- THSD4 (thrombospondin type 1 domain containing 4)
- TRIO (trio Rho guanine nucleotide exchange factor)
- UBAP2L (ubiquitin associated protein 2 like)
- RPS12 (ribosomal protein S12)
- RPS21 (ribosomal protein S21)
- RPS19 (ribosomal protein S19)
- HSPA5 (heat shock protein family A (Hsp70) member 5)
- RPL36 (ribosomal protein L36)
- ACTG1 (actin gamma 1)
- ITGB1 (integrin subunit beta 1)
- RACK1 (receptor for activated C kinase 1)
- RAD51B (RAD51 paralog B)
- CSDE1 (cold shock domain containing E1)
- PLEC (plectin)
- DDX5 (DEAD-box helicase 5)
- SMAD3 (SMAD family member 3)
- RPL34 (ribosomal protein L34)
- YWHAE (tyrosine 3-monooxygenase/tryptophan 5-monooxygenase activation protein epsilon)
- RPL13A (ribosomal protein L13a)
- CALM2 (calmodulin 2)
- RPS27A (ribosomal protein S27a)
- UBR4 (ubiquitin protein ligase E3 component n-recognin 4)
- RPS8 (ribosomal protein S8)
- RERE (arginine-glutamic acid dipeptide repeats)
- RPS4X (ribosomal protein S4 X-linked)
- WDR43 (WD repeat domain 43)
- MARCHF4 (membrane associated ring-CH-type finger 4)
- HSPA8 (heat shock protein family A (Hsp70) member 8)
- RPL18 (ribosomal protein L18)
- EIF4B (eukaryotic translation initiation factor 4B)
- RPL11 (ribosomal protein L11)
- RPL5 (ribosomal protein L5)
- PTPRN2 (protein tyrosine phosphatase receptor type N2)
- PPP6R3 (protein phosphatase 6 regulatory subunit 3)
- GRAMD1B (GRAM domain containing 1B)
- RPL31 (ribosomal protein L31)
- SNRNP200 (small nuclear ribonucleoprotein U5 subunit 200)
- MYH9 (myosin heavy chain 9)
- FTL (ferritin light chain)
- NACA (nascent polypeptide associated complex subunit alpha)
- RPS29 (ribosomal protein S29)
- RPLP1 (ribosomal protein lateral stalk subunit P1)
- RPS10 (ribosomal protein S10)
- RPS18 (ribosomal protein S18)
- DENND1A (DENN domain containing 1A)
- RPS27 (ribosomal protein S27)
- OAZ1 (ornithine decarboxylase antizyme 1)
- HNRNPA2B1 (heterogeneous nuclear ribonucleoprotein A2/B1)
- SHB (SH2 domain containing adaptor protein B)
- MACF1 (microtubule actin crosslinking factor 1)
- SYNCRIP (synaptotagmin binding cytoplasmic RNA interacting protein)
- CTTN (cortactin)
- EIF3A (eukaryotic translation initiation factor 3 subunit A)
- ARPC2 (actin related protein 2/3 complex subunit 2)
- IGF2 (insulin like growth factor 2)
- POLR2A (RNA polymerase II subunit A)
- GSTP1 (glutathione S-transferase pi 1)
- ARID1A (AT-rich interaction domain 1A)
- KDM3A (lysine demethylase 3A)
- RPL38 (ribosomal protein L38)
- CAVIN1 (caveolae associated protein 1)
- RPL12 (ribosomal protein L12)
- RPL37 (ribosomal protein L37)
- OGT (O-linked N-acetylglucosamine (GlcNAc) transferase)
- DDX39B (DExD-box helicase 39B)
- USP22 (ubiquitin specific peptidase 22)
- KRT18 (keratin 18)
- ANKRD11 (ankyrin repeat domain 11)
- ACTN1 (actinin alpha 1)
- MT2A (metallothionein 2A)
- FLNA (filamin A)
- S100A11 (S100 calcium binding protein A11)
- PRPF40A (pre-mRNA processing factor 40A)
- H1-0 (H1.0 linker histone)
- NAMPT (nicotinamide phosphoribosyltransferase)
- RPL27 (ribosomal protein L27)
- PDE4D (phosphodiesterase 4D)
- EIF4H (eukaryotic translation initiation factor 4H)
- RPL7A (ribosomal protein L7a)
- MYL12A (myosin light chain 12A)
- NME2 (NME/NM23 nucleoside diphosphate kinase 2)
- PTPRF (protein tyrosine phosphatase receptor type F)
- FUS (FUS DNA/RNA binding protein)
- CEP250 (centrosomal protein 250)
- SFPQ (splicing factor proline and glutamine rich)
- FKBP4 (FKBP prolyl isomerase 4)
- SEC61G (SEC61 translocon subunit gamma)
- RPL19 (ribosomal protein L19)
- ZC3H13 (zinc finger CCCH-type containing 13)
- RPL32 (ribosomal protein L32)
- LIF (LIF interleukin 6 family cytokine)

Decreased expression (100):
PABPC1, SLC2A3, VIM, HSP90AB1, HSP90B1, PCBP2, TOP2A, EIF2AK2, TFPI2, KTN1, VDAC1, UBE2H, SMC4, JMJD1C, PHLDA1, CAPZA1, POTEF, ASH1L, KDM2A, ACTR2, KPNA4, EGR1, STC1, ATP1B3, DIAPH3,
SYNE2, SETD5, NIPBL, PDIA3, XPO1, TUBA1B, CCNL1, RICTOR, MAP1LC3B, NOP58, BBX, KMT5B, TAX1BP1, MAPK1IP1L, TFDP2, PHF20, ERBIN, ANP32E, YAP1, ARID2, PNPT1, RB1CC1, CD2AP, AKAP9, PFN1,
CANX, P4HB, NKTR, CEP192, GART, CAMKMT, RAB22A, TAOK1, PTPN12, ZNF148, NUFIP2, SEPTIN7, CCT4, MIS18BP1, ARPC5, MMP12, SMCHD1, TBK1, RBPJ, ZBTB20, ITPR2, HSPD1, DHX36, CENPF, SGO2,
UBE2V1, TEAD1, UBC, TPM3, STXBP3, ASXL2, FUBP1, FNIP1, SNX27, PPIG, DEK, AAK1, GPRC5A, ZNF292, AP1G1, AVL9, USP34, DSTN, DNAJA1, SERBP1, UBN2, FBXO11, STAT3, PIK3C2A, RSF1

Gene set: Cilostazol_NCI-H23
Cilostazol perturbation in NCI-H23 cell line (Tahoe Therapeutics)
